Gene set: CPC005 A375 6H-triamcinolone diacetate-10.0
Species: Homo sapiens
Database: Enrichr library LINCS L1000 Chem Pert
Set type: genes differentially expressed after treatment with a drug or compound
Resource: https://clue.io/

Up-regulated or higher (32):
MAP7D1, EXT1, IFNA14, HMBS, NRG1, HNRNPD, AGRN, CD8B, ATP6V1C1, CCNC, GNA11, KLK2, KDM3A, CPNE3, INHBE, ANKRD10, CMPK1, CHML, ARID4B, PPP2R5D, PCM1, CYP2E1, AOX1, SIKE1, TAF6,
SYNRG, RELB, TCF3, NPAS2, ADH5, ATP2B2, ITGA2B

Down-regulated or lower (26):
- ADGRV1 (adhesion G protein-coupled receptor V1)
- CDH17 (cadherin 17)
- BIRC3 (baculoviral IAP repeat containing 3)
- DMAC2 (distal membrane arm assembly component 2)
- ELOC (elongin C)
- BEX4 (brain expressed X-linked 4)
- NOP14-AS1 (NOP14 antisense RNA 1)
- ARHGAP28 (Rho GTPase activating protein 28)
- AKT1 (AKT serine/threonine kinase 1)
- TM4SF1 (transmembrane 4 L six family member 1)
- YJU2 (YJU2 splicing factor homolog)
- CD164 (CD164 molecule)
- RAB11FIP2 (RAB11 family interacting protein 2)
- SMC4 (structural maintenance of chromosomes 4)
- PTPN1 (protein tyrosine phosphatase non-receptor type 1)
- CEP135 (centrosomal protein 135)
- APBB2 (amyloid beta precursor protein binding family B member 2)
- PPFIBP2 (PPFIB scaffold protein 2)
- ADAM20 (ADAM metallopeptidase domain 20)
- PLEKHJ1 (pleckstrin homology domain containing J1)
- CARMIL1 (capping protein regulator and myosin 1 linker 1)
- LEPR (leptin receptor)
- MAST2 (microtubule associated serine/threonine kinase 2)
- PSIP1 (PC4 and SRSF1 interacting protein 1)
- RASGRF1 (Ras protein specific guanine nucleotide releasing factor 1)
- CDKN2D (cyclin dependent kinase inhibitor 2D)
